NELFE KD human GSE50588 sample 2796
Homo sapiens, Enrichr library Gene Perturbations from GEO

Study: GSE50588
Set type: genes differentially expressed after knockdown, knockout, mutation or overexpression of the named gene
Resource: http://www.ncbi.nlm.nih.gov/geo/

Up-regulated or higher (329):
ABCC4, ACKR1, ACP4, ACTN4, ACY3, ADAM19, ADM, AFF3, AGK, ALKBH6, ANKRD22, AP2M1, ARHGAP1, ARHGEF2, ARRDC3, ARSK, ASB3, ASB8, ASPHD2, ATAD2B, ATOSB, ATP8B2, AUTS2, AZIN1, B3GNT2,
BIRC3, BLMH, BNIP3L, BRCA1, BTBD3, BTG2, C19orf53, C3orf22, CAMP, CBX3, CCDC106, CCDC136, CCDC47, CCDC88C, CCL17, CCNO, CCR6, CD1D, CD27-AS1, CD38, CD86, CGN, CHD9, CHI3L2, CHP1,
CHRNA3, CKAP2, CKB, CLCN3, CLDN12, CLIP3, CLUH, CMPK1, CMTR1, CNTNAP1, CPOX, CR2, CREB3L2, CSDE1, CYLD, DAAM1, DBT, DDX60, DEXI, DHCR24, DNPEP, DUSP2, DUSP28, EBF2, EDN1,
EFCAB14, EMC2, ENPP2, ENTR1, ERGIC1, ERH, ERICH3, FAM221A, FCHSD2, FCRL4, FDPS, FES, FHIP1B, FHL3, FLNA, FOXJ2, FRMD8, FSCN1, GALNT1, GAMT, GATM, GBP1, GBP4, GIPC3, GJB2,
GLDC, GLUD1, GOLGA4, GPR15, GPR65, GRHPR, GRN, GSTM1, H2AC20, H2AC6, H2BC5, H3C10, HCST, HDHD3, HELZ2, HENMT1, HERC5, HERC6, HILPDA, HIPK2, HK2, HMGB2, HNRNPA1P33, HS3ST1, HSPA1B,
HTRA2, HUWE1, ID2, IDO2, IFFO1, IFIT1, IFIT2, IFNA2, IGFBP4, IGFLR1, IL18R1, IL1B, IL40, INPP5D, INTS1, INTS2, IRF2BPL, ISG20, ITGA11, JUNB, KANSL1, KBTBD7, KCNMB1, KHSRP, KLHL28,
LAMP3, LARP4, LCMT1, LDHA, LINC00339, LOC285628, LRFN4, LRWD1, LTA, LTB, LYRM7, MADD, MAGED1, MAST2, MBP, MED20, MGA, MGAT3, MGMT, MIDN, MIR155HG, MIR607, MKNK2, MOB3A, MOV10,
MREG, MRPL40, MSMO1, MSRB1, MT1A, MT1F, MYH9, MYLIP, MYO9A, MYPOP, NAF1, NDE1, NDUFA8, NDUFAF8, NEDD9, NHLRC2, NHLRC3, NOP14, NPL, NR3C1, NSF, NUDCD2, OR2AG1, PABPN1, PARM1,
PARP10, PCNT, PDCD4, PFKFB3, PFKFB4, PIGM, PIK3AP1, PIK3IP1, PLAAT2, PLAGL2, PLEKHO1, PLOD1, PLSCR1, PLSCR3, PMEL, PPP1R14A, PPP1R18, PRKDC, PRRT3, PRTFDC1, PTK2, PTK2B, PTPRCAP, PTRHD1, PWP2,
RAB11A, RABGAP1, RASSF4, RASSF5, RBP5, RCC2, REC8, RGS12, RGS16, RGS2, RHOB, RHOC, RITA1, RNASE6, RNASEH2B, RNF115, RNGTT, RPS7, RSAD2, RUNX3, SALL2, SAMD9L, SCD, SCRN1, SELENOW,
SELL, SEMA7A, SEPTIN7, SGSM2, SH3BP1, SIGLEC10, SIGLEC14, SIRT2, SIT1, SIVA1, SLC10A7, SLC16A3, SLC25A10, SLC2A5, SLC31A2, SLC35A4, SLC35E1, SLC43A3, SLC5A6, SMARCA2, SNORA5C, SNORD13, SNX27, SP110, SRRM2,
SSBP3, SSTR2, STAM2, STAT2, STIM1, STK40, STX16, SYT11, TACSTD2, TAP2, TCFL5, TCP1, TICAM1, TIMD4, TLR7, TMEM267, TMEM91, TNFRSF11B, TNFSF11, TNFSF13B, TNFSF9, TNPO2, TNRC6B, TOMM5, TRIM5,
TRIM66, TRIOBP, TRIP11, TRPV2, TRRAP, TTLL12, TYK2, TYW3, UBL7, UCK2, UNG, USB1, USF2, USP5, UVRAG, VPREB3, WDR91, YIF1A, ZCCHC8, ZDBF2, ZFAND2A, ZFYVE26, ZNF217, ZNF512, ZNF512B,
ZNF576, ZNF585A, ZNF804A, ZNF83

Down-regulated or lower (271):
WDR6, CYTH2, UQCR11, LMNA, BIN1, INHBE, TIMM23, FERMT2, ABCA5, ARHGAP44, RPUSD4, PADI4, MLST8, RBSN, RBM17, SMARCE1, ZNF700, LIPT1, MIS12, SPTY2D1, CRYM, TMBIM1, FASTKD4, ACTR1B, BORCS7,
GUCY1B1, CIAO1, CCNI2, CUTC, ZMYND11, RALB, EMG1, AHNAK, ZNF837, NDUFA1, ABCB7, TMEM108, TIPARP, TIMM9, CENPI, IRAK2, RFX1, TXNRD2, PMF1, MSL1, SNX25, CXCL10, TADA1, CREBZF, HLA-DRB5,
PLXNB2, WDR82, BET1, POLR2C, DCAF6, ANXA11, SUMO3, BCL2, PYGB, PRKCH, IMPDH2, TASL, RNF135, DNAJB9, GPI, TXNL4A, TOX2, PPP1R8, RAB28, CYP1B1, CLPX, ZNF143, EVI5, EIF2B5, NDRG4,
HOXB7, TSLIG3C, SLAMF7, CYP20A1, UAP1L1, PPP2R5D, ADGRG1, ANXA1, RASSF1, IFT81, MALT1, HCG4, EID2B, AMMECR1L, SEPTIN9, MRPS7, DDX23, RCN2, WASL, PLEKHA1, RDH10, GRB2, ANAPC7, DKFZP586I1420, CCDC28A,
AHSP, MRTO4, NQO2, ABHD6, ARHGEF5, COPS8, ERGIC3, CENPL, RAB38, NAP1L5, ESRRA, RASSF6, CCDC43, VPS37B, PPCS, NRIP1, TCL1A, PSORS1C1, SKP1, IBTK, SFXN1, DDX24, PTPN22, BTN2A2, URGCP,
PPFIA1, STAT5A, ARPC5L, NUP35, RRP9, DCPS, EVI2B, UBE2I, U2AF1, SLU7, HIRIP3, SENP3, HNRNPA0, ZNF326, NAXE, PPIB, EPB41L3, LINC01018, YPEL3, PBX4, APOBEC3B, HINT3, TNFSF4, DMAC2, DBNDD1,
APOBR, DEAF1, MYRIP, PLA2G4C, CSTF2, IL4I1, TSPAN14, GNPNAT1, SNRPD3, FGGY, HYLS1, TRMU, NT5DC2, NCF1C, SPAG7, SPCS1, TANGO2, ANGPTL6, PER2, RNF141, CWC27, ARL16, CORO1A, IER5, AKAP8,
MRPL41, IL2RB, C1orf174, BLOC1S6, IER3, S100A9, PLPP5, CA2, RHPN2, FMC1, SNHG1, DRG1, AAR2, CSRNP2, HSP90B1, ENO2, MEX3C, SUV39H1, SLC25A13, ZFP36L2, PHF2, CRTAP, TIMMDC1, ATL3, NAAA,
MORF4L2, FECH, SEC22A, FHL2, PDIA4, PLXDC2, ZNF260, RAPGEFL1, IDH2, HPCAL1, ACBD6, TMC6, SGK1, ASNS, PSMD8, HYCC2, DDIT3, DDX56, FEZ1, NIPSNAP3A, E2F7, ZBED5, CCR7, CLIC2, AIP,
GET3, RAB11FIP3, TRAF3IP3, CLEC17A, WDR26, ECSIT, PHKA1, CREBBP, CD55, PARPBP, FGFBP2, RPN1, CLIC6, CD320, BPNT1, SIRT1, TMOD1, RPL39L, CD9, MIR1228, SHARPIN, CLCC1, NDUFB9, CCR2, CCSER2,
PIM1, LMAN2, SCAI, PTGES3L-AARSD1, CHRM3, RND3, RAD51B, SEC62, HAUS2, LSM5, TTC19, CRTC2, NELFE, SHC1, PTRH2, BHLHE22, EOMES, BYSL, SEPHS2, PCLAF, PPP1CA
